Organism: Mus musculus
Source: Enrichr library RNAseq Automatic GEO Signatures Mouse
Set type: genes differentially expressed between conditions of a GEO RNA-seq study

Up-regulated or higher (250):
GM17402, Cul2, Gm12906, Trappc10, Fam171a1, Ctbp1, Loxl2, Rnf20, Cd81, Micall1, Pcdhgc3, Fbln1, Mark4, Gpx7, Pitx1, Ptgs2, Kctd9, Vegfc, Gm8566, Sumo3, Nfkbia, Fli1, Wfs1, Rras2, Hnrnpdl,
Aco2, Sacs, Fzd8, Bcar1, App, Csf3, Trappc12, Mmp14, Gak, Nrg1, Gm7816, Tex10, Slc2a6, Fgfr1, Abtb3, Tgfbi, Nucks1, Pygb, Pacs1, Rangap1, Xrcc6, Adgrb2, Hnrnpd, Klf4, Ube2r2,
Gm7162, Cbx6, Ninj1, Surf4, Eif3b, Gm5814, Nfix, Aplp2, Bud31, Ppp2cb, C2cd4c, Wac, Kif4-ps, Stc1, Ppif, Snx2, Scara3, Col5a2, Runx1, Rps6ka3, Gnaq, Cd44, Cyb5r2, Nmt2, Ubqln1,
Fam43a, Stt3a, Plaa, Kmt5b, Cntnap3, Cbr3, Bace2, Yme1l1, Anxa8, Fam3c, Fzd4, Oasl1, Dhx15, Ccni, Chac1, Rab5if, Nsd2, Triobp, Tagln2, Nav1, Igfbp4, Emp3, Txnip, Plek2, Sparc,
Ankrd17, Lama4, Wdr1, Pmm1, Frmd4a, Ripk2, Map1lc3a, E2f1, Htt, Eif4e, Arhgdia, S100a6, Polr2b, Ddx39a, Gphn, Lrrc8a, Bop1, Bmp1, Has2, Map3k11, Zfand5, Lgals1, Col4a5, Ube2s, Nfkbiz,
Tnrc6b, Gfpt2, Grin2d, Eya2, Ssbp3, Fez1, G3bp2, H2az1, Usp16, Arf1, Prss23, Vim, Polr3h, Atp13a3, Eif4g1, Cxcl1, Tnc, Eif4ebp1, Apbb2, Sephs1, Ppp4r4, Rcn1, Ets2, Atf4, Mcc,
Cep350, Arhgap22, Abhd12, Net1, Rap1gds1, Mief1, Rdh10, Cct8, Txlnb, Arhgef26, Pde2a, Ttll12, Dusp10, Gtpbp1, Insr, Ube2d3, Jag1, Ptx3, Dpysl3, Dner, Eif3l, Bicd2, Adgrb1, Krcc1, Maff,
Csnk1e, Oaf, Clta, Eng, Nol6, Tns3, Aldh1a3, Eef1a2, Gm5421, Zc3h7b, Tmem132a, Add1, Nrip1, Clmp, Trmu, Fut8, Rac2, Hnrnpab, Pknox2, Reln, Kif4, Gm6637, Son, Basp1, Desi1,
Tiprl, Bod1l, Slc4a2, Fst, Junb, Pfkfb3, Tmem184b, Ep300, Gm12543, Hif1a, Rnf4, Antxr2, Ift56, Naa15, Arhgap21, Vcp-rs, Anxa1, Cdkn2c, Cyb5r3, Prex1, Egfl7, Adgra3, Grina, Tomm40, Septin1,
Puf60, Mrfap1, Igfbp7, Clec11a, Grb10, B4galt1, Map4k4, Ugcg, Tfrc, Fbh1, Anp32b, Tnpo2, Gdi2, Sun2, C3, Ifitm1, Slc71a2, Kif5b, Large1, Atp6v1h, Ccdc85b, Ndufa6, Trim8, Fam107b, Scaf4

Down-regulated or lower (250):
Crim1, Qars1, Tpd52, Dtna, Eno1, Ccn1, Flnb, Gprc5a, Serinc2, Rpl14-ps1, Gm15653, Afap1l1, Sort1, Manf, Limch1, Cacna2d3, Kazn, Erbb3, Eif4b, Tead1, Vcl, Cdh4, Flna, Trim2, Dynll2,
Krt7, Plod2, Sgsm2, Phkb, Lamc2, Dlg3, Myo1d, Pdcd6ip, Rbm6, Klhl36, Ssr3, Col8a1, Dusp1, Nktr, Tmem40, Ctnnb1, Fads3, Lama5, Bzw1, Lrp5, Myo18a, Has3, Gm15937, Col12a1, Zmym3,
Pkm, Negr1, Top2b, Mov10, Alcam, Hmga1, Lox, Rpl3-ps1, Cttnbp2nl, Snx6, Ptprf, Krt5, Hexim1, Nckipsd, Phex, Pabpc1l, Klhl29, Anxa2, Eps8l2, Rpl32, Camk1, Pfkfb4, Spns2, Slc7a5, Ngly1,
Stk26, Ahcyl1, Pals1, Luc7l3, Oxsr1, Nr2f2, Appl1, Iqgap1, Pxdn, Sh3pxd2a, Fhl1, Arrdc3, Wdr54, Gm16439, Bicc1, L1cam, H3f3b, Edem1, Dst, GM21293, Txnrd1, Canx, Eef1g, Pcbd1, Col7a1,
Kitl, Gfap, Myc, Wsb1, Krt18, Sptan1, Sec22b, Ddx42, Tpm1, Tkt, Tgm2, Epb41l2, Atp1a1, Neurl1a, Egfr, Setd5, Copa, Rbck1, Jun, Hmga2, Gm9826, Mme, Ggt7, Mfsd6, Dag1,
Lasp1, Tmem94, Cyfip2, Cdh2, Dync1h1, Eno2, Gm5537, Hnf1b, Chd7, Rbp7, Apeh, Dsp, Ppfia4, Ptprm, Lamb1, Ubp1, Fads2, Npepps, Snapc1, Ptprg, Plekha6, Sfn, Tanc2, Myh9, Zfp664,
Gm7984, Mtcl3, Usp19, Snrk, Dhx40, Sh3bp5, Rhoc, Met, Bnc1, Zfp654, Abi3bp, Krt15, Clic4, Lmo7, Gm9083, Smurf2, Rpl10, Itgb5, Kcnn4, Fn1, Hsp90aa1, Adarb1, Myof, Bltp2, Dbndd2,
Igfbp1, Serpine1, Krt19, Arf6, Marchf4, Crtap, Nedd4l, Slc6a8, Gm28036, Cltc, Scd3, Gm7434, D6Ertd527e, Krt8, Eif3c, Krt17, Gdap1, Abi2, Rbm5, Col13a1, Wwc1, Pparg, Gm15500, Edn1, Rhoa,
Dnmbp, Dhcr24, Btaf1, Tubb2b, Ahnak, Nbeal2, Sf3b1, Impdh2, Pam, Adgrg6, Itgb4, Tmprss15, Kirrel3, Cited2, Gm12461, P4ha1, Inhbb, Tagln, Pgrmc1, Nrdc, Fth1, Dlg1, Nono, Cald1, Gnai3,
Krt79, Plcb4, Pkp3, Ogt, Gm5511, Mat2a, Kcns1, Vezt, Csde1, Eif3f, Tjp1, Serping1, Slc3a2, Igfbp3, Uqcrc1, Stmn3, Nog, Erbin, Pygl, Mtmr4, Map4, Smarcc1, Epas1, Nup210, Nt5dc2

Gene list: T24 Rhoc Q63E Vec GSE129295 1
Study: GSE129295
